Gene list: erlotinib GSE30516 mcf7:126
Species: Homo sapiens
Database: Enrichr library MCF7 Perturbations from GEO
Study: GSE30516
Set type: genes differentially expressed in MCF7 cells after a perturbation
Resource: http://www.ncbi.nlm.nih.gov/geo/

Up-regulated or higher (233):
ABCA17P, ABCC11, ACSL1, ACTN2, ADAMTS1, ADHFE1, AGPS, AKR7A3, ALDH4A1, AMY1A, ANXA2R, ANXA6, ARHGDIB, ARMCX2, ARSG, ATP10D, ATP6V1G2, AZGP1, BCAR4, BLNK, BPIFA4P, BRINP3, BST2, BTN3A2, BTN3A3,
C9orf152, CBLN2, CCDC160, CDCP1, CHAC1, CHST1, CKB, CLCA2, CLDN8, CLIC2, CNN3, CNOT12, CNTD1, CNTNAP2, CPS1, CRACR2B, CRAT, CRIP1, CTSO, CXADR, CYBRD1, CYP4Z2P, DACH1, DMBT1, DNAJC17,
DUSP5P1, DUSP6, DYRK4, EFS, EGFLAM, EHF, EPB41L4A, EPB41L4A-AS2, ESRRG, EXTL2, FAM27C, FBXO15, FGFR4, FHIT, FLJ38379, FMOD, FXYD5, GAS2, GCHFR, GGT6, GHR, GLRB, GNAI1, GNE, GPX1,
GSTM4, GUCY1A1, GUCY1A2, GUCY1B1, HID1, HOTAIR, HOXB2, HOXC10, HOXC4, IGFBP3, IL1R1, INPP5J, ITPR1, KCNMA1, KIAA0040, KMO, KRT7, LHFPL6, LINC01561, LOC100131354, LOC100310756, LOC100505584, LOC100505614, LOC100506606, LOC100506902,
LOC100506948, LOC100507077, LOC100507486, LOC145837, LOC728024, LRP1B, LRRC31, LRRCC1, LRRK2, LRRN1, MAB21L4, MME, MPP1, MPV17L, MST1R, MT1E, MTARC2, MYRFL, NAP1L5, NFIA, NKAIN2, NKX2-2, NR2F1, NR2F1-AS1, NR3C2,
NRG3, NUPR1, ODF2L, OSBPL3, OSBPL6, PCDH20, PEG10, PELI2, PHGDH, PIP, PLA2G2A, PLAAT1, PLAC1, PLCD4, PLEKHG4, PLPP4, PLS3, PNPLA4, PPFIBP2, PRIMA1, PRKAA2, PRODH, PWWP3B, RAPGEF4, RARRES1,
RNF128, RTN1, SAMD13, SDHAF3, SEC14L5, SECTM1, SELENBP1, SELENOP, SGCE, SIGMAR1, SILC1, SIX2, SLC16A5, SLC18B1, SLC1A7, SLC40A1, SLC43A3, SLCO2A1, SLFN12, SLFN13, SMC1B, SMIM31, SNHG14, SNPH, SNURF,
SORL1, SPRED1, SPRY4-IT1, ST3GAL6, ST8SIA6-AS1, STK32B, STS, SYT17, TCAM1P, TDO2, TENT5B, TFAP2B, TFCP2, TMEM178A, TMEM225B, TMEM45B, TMEM63C, TMEM86A, TNC, TNFSF10, TNFSF12-TNFSF13, TNFSF13, TOX3, TPRG1, TRAM1L1,
TRIL, TRIM3, TSGA10, TSIX, TSPAN1, TSPO, TUBA4A, WNT5A, XDH, YOD1, ZBTB7C, ZFP37, ZFPM2, ZFYVE19, ZNF175, ZNF177, ZNF204P, ZNF264, ZNF266, ZNF295-AS1, ZNF300, ZNF320, ZNF382, ZNF404, ZNF426,
ZNF532, ZNF559, ZNF569, ZNF615, ZNF649, ZNF655, ZNF662, ZNF883

Down-regulated or lower (367):
TENT5C, NR4A2, ARMCX1, TFF1, GPR87, RNF32-DT, PIP4P2, COL21A1, DHRS2, CRISP3, SYTL2, PDAP1, SULT2B1, KRT80, TMEM150C, PCP4, GNAQ, MGLL, FZD3, COL5A1, N4BP3, TIMP3, C19orf33, SIMC1, RHOBTB3,
LOC101926996, KCNK5, HSD17B11, FBP1, NXN, SLC6A14, CCN5, GBP3, LURAP1L, FLRT3, H19, PCDHB16, CALHM6, CHRNA5, PPM1E, CDH18, RBM24, LOC101927770, PLCXD3, PRPH, PEAK1, MALL, OSR2, AGR3, SELL,
DOK7, DTD1, LOC100507307, IRS2, BCAS3, IFI44L, ARSD, S100A8, COL18A1, HLA-DRB3, SPSB1, LOC440934, PDZD4, SGK1, KRT6A, CCDC170, SGCB, SUSD1, LOC101927151, LOC100506847, LOC100996579, ADORA2B, CRABP1, LONRF2, TMEM132D-AS1,
HOMER2, MAP4K4, ADIRF-AS1, GRB14, PDLIM1, LXN, GSTM3, FRMD5, CTSV, CBFA2T3, RAPGEFL1, CPE, PYGL, NBPF4, C2CD2, ZNF572, RBPMS, SOX3, LOC283861, LOXL1-AS1, PROS1, BEX2, ENTREP1, TEAD1, UPP1,
AIFM2, IGFBPL1, ME1, NT5E, CCDC83, DOCK8, CNNM1, PLAAT3, CAV1, CCNJL, KLHL13, MATN3, CSTA, ZNF469, RGS22, LRRC10B, HEATR6, ZNF625, LNCAROD, LGI1, HHEX, HTRA1, VGF, SAMD9, PCDH8,
AMIGO1, IFITM1, TFPI2, IFI6, LYPD1, KYNU, ST8SIA4, TGFBI, LOC339803, PCSK1N, PCDH10, PXDN, SKIDA1, CYP24A1, AKR1C3, PPP1R3C, LOC158402, HMGCLL1, CHN1, KLK6, ADAMTS19, ATP2B1-AS1, IL17D, NUP210L, KCNN4,
ELOVL2, KLF7, TDRD1, MDK, MATN2, CAV2, HEY1, TUBA1A, IFITM3, ARHGAP36, LRP4, ABCG2, SLC7A2, VTCN1, NRCAM, RGS17, EPHA2, GPR27, SYT1, CD44, HSPB8, CEACAM6, PP14571, PROSER2, RAD51C,
FUT8-AS1, UBE2QL1, XK, QPCT, PAX8-AS1, HOXA10, DSCR8, RAB39B, C8orf88, SCN1B, LAMP3, GAN, ASB9, KCNJ3, LINC00592, LINC01085, EN2, SYNGR3, APOD, PTGES, ALDH1A3, SMTNL2, RAB31, LINC00052, LINC01116,
CALHM2, LOC645166, HENMT1, RNF150, OLFML3, TMEM64, AKR1C2, NRP1, NECAB1, SLAIN1, PSG9, LYN, SCUBE2, SLC35D2, CFL2, FABP5, CXCL12, DSCAM, EGR3, MPPED2, GREB1, S100A4, RBP7, ADM, RAB32,
EFEMP1, NMB, GFPT2, TSPYL5, INPP4B, SLC27A6, SULF2, SERPINA3, OLFM1, SGCG, CALCR, HEY2, SYNPO2, ATP9A, GPNMB, LOC100133660, TFPI, BCAS4, FRMD3, AKR1C1, PM20D2, STBD1, C6orf141, ADGRF4, RRAS2,
RASGRP1, PMAIP1, HMCN1, L1CAM, FIGN, GFRA1, ARPC1B, BACE2, FRK, GLIS2, TP53, LIF, PRTFDC1, LOC100509764, EPDR1, SLC16A9, SP140L, TWIST1, ELOVL4, DKK1, HOXB7, ACSS3, AFAP1L2, OAS1, PAPSS2,
C12orf75, BASP1, GJA1, LOC100128988, IGFBP4, TRPC1, SPESP1, HS3ST3A1, GPAT3, TMEM101, LINC00960, DDX43, RPL39L, LOC645722, CTSH, DEMA1, TIMP2, CD109, BMP7, PKIG, SNX10, MUC1, TBX2, ADAP1, NPY1R,
TGFB2, TCEAL8, SGPP1, WIPF1, PREX1, CEACAM5, SPRR1B, CMPK2, LINC00623, ACKR3, GNB4, IFI27, GPX3, DNM1, CRISPLD1, MSMB, GPR158, COCH, SULF1, IFIT1, PHLDA1, FAM107B, DENND2C, EIF5A2, EML1,
IGSF1, NOG, CTSL, GEM, OOEP, ATP2A3, TRIM56, FOXC1, COXFA4L3, IFI44, HLA-DRB1, TSPAN6, MALRD1, KRT81, SEMA4C, CEMIP2, LOC100505880, LOC101927359, VMP1, YBX3, SLC16A7, ZIC2, MISP, TCHH, PARP4,
MAP3K21, CDH3, SDK1, BMP5, MATCAP2, PKIA, PDZK1, TPTE, KLK11, RPRM, SPOCK1, DCDC2, CA2, TUBB6, LGALS3BP, RIPPLY3, FHL2
